CPC008 VCAP 6H-BRD-K45399554-10.0
Homo sapiens, Enrichr library LINCS L1000 Chem Pert

Set type: genes differentially expressed after treatment with a drug or compound
Resource: https://clue.io/

Up-regulated or higher (40):
- DLGAP1 (DLG associated protein 1)
- APOE (apolipoprotein E)
- MSH6 (mutS homolog 6)
- BATF (basic leucine zipper ATF-like transcription factor)
- CLPX (caseinolytic mitochondrial matrix peptidase chaperone subunit X)
- ZNF586 (zinc finger protein 586)
- NOTCH1 (notch receptor 1)
- CHRND (cholinergic receptor nicotinic delta subunit)
- EP400 (E1A binding protein p400)
- ARHGAP28 (Rho GTPase activating protein 28)
- CDK2 (cyclin dependent kinase 2)
- CASQ2 (calsequestrin 2)
- CIZ1 (CDKN1A interacting zinc finger protein 1)
- DNAJC9 (DnaJ heat shock protein family (Hsp40) member C9)
- CLTA (clathrin light chain A)
- GMNN (geminin DNA replication inhibitor)
- CA12 (carbonic anhydrase 12)
- BUB1 (BUB1 mitotic checkpoint serine/threonine kinase)
- CRISP3 (cysteine rich secretory protein 3)
- CBFA2T2 (CBFA2/RUNX1 partner transcriptional co-repressor 2)
- ABL1 (ABL proto-oncogene 1, non-receptor tyrosine kinase)
- CACYBP (calcyclin binding protein)
- ASPH (aspartate beta-hydroxylase)
- CDC20 (cell division cycle 20)
- AKIRIN2-AS1
- GPR12 (G protein-coupled receptor 12)
- CAMK2B (calcium/calmodulin dependent protein kinase II beta)
- PAN2 (poly(A) specific ribonuclease subunit PAN2)
- NAXD (NAD(P)HX dehydratase)
- SPP1 (secreted phosphoprotein 1)
- EPPK1 (epiplakin 1)
- AKR1A1 (aldo-keto reductase family 1 member A1)
- DAP (death associated protein)
- CLCN7 (Cl-/H+ antiporter 7)
- ANAPC5 (anaphase promoting complex subunit 5)
- DSG2 (desmoglein 2)
- CFAP45 (cilia and flagella associated protein 45)
- GATD3 (glutamine amidotransferase class 1 domain containing 3)
- ADH5 (alcohol dehydrogenase 5 (class III), chi polypeptide)
- COL1A1 (collagen type I alpha 1 chain)

Down-regulated or lower (13):
AK2, BTBD3, GABRR2, GAS8-AS1, IL27RA, KAZALD1, KCNN4, KIF3B, MTCL1, PDIA5, PSG3, TERF2IP, ZNF862
